Organism: Homo sapiens
Source: Harmonizome dataset NIBR DRUG-seq U2OS MoA Box Gene Expression Profiles
Set type: drug perturbation
Association: gene-drug perturbation associations by differential expression of gene following drug perturbation
Measurement: gene expression by RNA-seq

Increased expression (2):
ATF4, SNU13

Decreased expression (5):
GSN MAGED1 KRT17 ROMO1 LOC112694756

Gene list: BD-73-TX58_1uM
Dose=1uM, 5-Aminoquinolin-8-Ol, Apoptosis Inducers;Proteasome Inhibitors;NF-kappaB (NFKB) Activation Inhibitors targeting PSMB5, NFKB1, NFKB2, PSMA1, PSMA2, PSMA3, PSMA4, PSMA5, PSMA6, PSMA7, PSMB1, PSMB2, PSMB3, PSMB4, PSMB6, PSMB7, PSMB8, PSMB9, PSMB10, PSMC3, PSMC5, PSMD1, PSMD2, PSMD3, PSMD4, PSMD7, PSMD8, PSMD11, PSMD13, PSMB11, PSMA8 (Novartis, 416002)
Link: https://pubchem.ncbi.nlm.nih.gov/compound/416002
